# IL-10 Macrophages 100ng-ml 4 hrs GSE49449

Organism: Mus musculus
Source: Enrichr library RNA-Seq Disease Gene and Drug Signatures from GEO
Set type: genes differentially expressed between conditions of a GEO RNA-seq study
Resource: http://www.ncbi.nlm.nih.gov/geo/

Up-regulated or higher (664):
Actg1, Actr2, Actr3, Adam8, Adam9, Adgre1, AI607873, Akr1a1, Akr1b8, Alas1, Alcam, Aldoa, Alox5ap, Anxa1, Anxa2, Anxa4, Anxa5, Anxa7, Ap2m1, Ap2s1, Apobec3, Aprt, Arf1, Arg1, Arhgdia,
Arhgdib, Arl6ip1, Arl8b, Arpc1b, Arpc2, Arpc3, Arpc4, Arpc5, Arrb2, Asah1, Atf3, Atf4, Atox1, Atp1a1, Atp5f1b, Atp5f1c, Atp5if1, Atp5mk, Atp6ap1, Atp6ap2, Atp6v0b, Atp6v0c, Atp6v0d1, Atp6v0e, Atp6v1a,
Atp6v1b2, Atp6v1c1, Atp6v1d, Atp6v1f, Atp6v1g1, Atp6v1h, Aup1, Azin1, B2m, Babam2, Bak1, Basp1, Bcl3, Bhlhe40, Blvrb, Bnip3l, Brk1, Bst1, Bst2, Btf3, Btg1, Bub3, C1qa, C1qb, C1qc,
C3ar1, Calm1, Calm2, Cap1, Capg, Capns1, Capza1, Capza2, Capzb, Card19, Casp1, Casp4, Cat, Ccl6, Ccl9, Ccr1, Ccr5, Cd14, Cd180, Cd24a, Cd274, Cd300c2, Cd300ld, Cd300lf, Cd36,
Cd52, Cd53, Cd5l, Cd68, Cd72, Cd74, Cd9, Cdc42, Cdkn1a, Cdkn1c, Cebpa, Cebpb, Cers2, Cfl1, Cfp, Chil3, Chmp4b, Ciao2a, Ckb, Clec12a, Clec4a1, Clec4d, Clec7a, Clic1, Clic4,
Cmtm7, Cndp2, Copz1, Coro1a, Coro1b, Coro2a, Cox4i1, Cox5b, Cox6a1, Cox6b1, Cox8a, Cpt1a, Creg1, Crip1, Csf1r, Csf2rb, Csf2rb2, Cst3, Cstb, Ctsa, Ctsb, Ctsc, Ctsd, Ctsh, Ctsl,
Ctss, Ctsz, Cuta, Cxcl16, Cxcr4, Cyba, Cyrib, Dab2, Dazap2, Ddost, Ddx5, Degs1, Dhrs1, Dnase1l1, Dpep2, Dram2, Dusp1, Dync1i2, Dynll1, Dynlrb1, Dynlt1b, Ecm1, Ednrb, Eef1a1, Efhd2,
Eif1a, Eif2s2, Eif3h, Eif3k, Eif4a-ps4, Eif4g2, Eif5a, Eif6, Elovl1, Emb, Emp1, Emp3, Eno1, Eps8, Ergic1, Esd, Fau, Fcer1g, Fcgr1, Fcgr2b, Fcgr3, Fcgr4, Fgl2, Fgr, Folr2,
Ftl1, Furin, Fxyd5, G6pdx, Gabarap, Gadd45b, Gapdh, Gba1, Gbp2, Gclm, Gde1, Gdi2, Get3, Ggh, Gla, Glipr1, Glmp, Gm10132, Gm10175, Gm10275, Gm10288, Uba52rt, Gm12715, GM14548, Gm15500,
GM15662, Gm20431, Mtrnr2l7, Gm28437, Gm28438, Gm28661, Gvin2, Ppp1ccb, Rps7-ps3, Gm7206, Gvin4, Gm9843, Gnai2, Gnb1, Gng5, Gpr137b, Gpsm3, Gpx1, Gpx4, Grb2, Grina, Grn, Gsn, Gstm1, Gvin1,
H1f2, H2-Aa, H2-Ab1, H2-D1, H2-Eb1, H2-K1, H2-Q4, H2-T22, H2-T23, H3f3a, H3f3b, Hbp1, Hcfc1r1, Hcls1, Hexa, Hexb, Hint1, Hmga1, Hmox1, Hnrnpa3, Hsp90aa1, Hsp90ab1, Hspa8, Hspa9, Id2,
Ifi203, Ifi204, Ifi27l2a, Ifi30, Ifi47, Ifitm2, Ifitm3, Ifnar2, Ifrd1, Igf1, Il13ra1, Il17ra, Il1rn, Il2rg, Il4ra, Il7r, Ilk, Irf1, Irf2bpl, Irf7, Irgm1, Ist1, Itga5, Itgb7, Itm2b,
Jpt1, Junb, Kcnk13, Kcnn4, Klf6, Lair1, Lamp1, Lamp2, Lamtor1, Lamtor5, Laptm4a, Lasp1, Lat2, Lcp1, Ldha, Lgals1, Lgals3, Lgals3bp, Lgals8, Lgals9, Lgmn, Lilrb4b, Lilrb4a, Lipa, Litaf,
Lpxn, Lrpap1, Lsp1, Lst1, Ly6e, Ly86, Ly9, Lyn, M6pr, Mafb, Mapk3, Mcl1, Mdfic, Mdh1, Mfsd1, Mif, Mindy1, Mmp12, Ifi211, Mndal, Morf4l1, Mrc1, Mrpl52, Ms4a6c, Ms4a6d,
Ms4a7, Msn, Msr1, Msrb1, mt-Atp6, mt-Atp8, mt-Co1, mt-Co3, mt-Cytb, mt-Nd1, mt-Nd2, mt-Nd4, mt-Nd5, mt-Nd6, Mt1, Mtpn, Myd88, Myl12a, Myl12b, Myl6, Naaa, Nampt, Napa, Ncf1, Ncf4,
Ndufb7, Nfe2l2, Ninj1, Npc2, Nptn, Npy, Oas1a, Oas2, Oas3, Oasl1, Oasl2, Ociad1, Odc1, Osbpl9, Ost4, P2ry6, Parp14, Pcna, Pdpn, Pfn1, Pgam1, Pgd, Pgk1, Picalm, Gpi1,
Pira2, Pirb, Pitpna, Pkm, Pla2g15, Pla2g7, Plau, Pld4, Plek, Plekho1, Plekho2, Plin2, Plk2, Plp2, Pmp22, Pnp, Pomp, Por, Ppia, Ppp1ca, Ppp2ca, Ppp2r1a, Ppt1, Prdx1, Prdx6,
Prelid1, Prkar1a, Prr13, Psmb1, Psmb10, Psmb6, Psmb8, Psmc1, Psmd8, Psme1, Psme2, Pstpip1, Ptgr1, Ptma, Ptpn6, Ptprc, Ifi209, Qpct, Rab11fip5, Rab1a, Rab3il1, Rab5c, Rab7, Rab7b, Rab8b,
Rac1, Rac2, Rack1, Rap1b, Rbm3, Reep5, Rgs1, Rgs2, Rhoa, Rhoc, Rhog, Rilpl2, Rin2, Riok3, Rnasek, Rnaset2a, Rnaset2b, Rnf128, Rnf130, Rnf149, Rnf213, Rnh1, Rpl10-ps3, Rpl10a, Rpl13a,
Rpl14, Rpl14-ps1, Rpl15-ps3, Rpl17, Rpl18, Rpl18a, Rpl19, Rpl21, Rpl23a, Rpl24, Rpl26, Rpl28, Rpl28-ps1, Rpl29, Rpl3, Rpl31, Rpl32, Rpl34, Rpl35, Rpl35a, Rpl37, Rpl37a, Rpl37rt, Rpl38, Rpl4,
Rpl41, Rpl6, Rpl7a, Rpl8, Rpl9, Rplp0, Rplp1, Rplp2, Rps10, Rps11, Rps12, Rps13, Rps13-ps1, Rps13-ps2, Rps14, Rps15, Rps15a, Rps16-ps2, Rps18, Rps2, Rps20, Rps23-ps1, Rps24, Rps25, Rps26,
Rps27, Rps27a, Rps28, Rps3, Rps3a1, Rps4x, Rps5, Rps6, Rps6-ps4, Rps8, Rps9, Rpsa, Rsad2, Rtf2, Rtp4, S100a10, S100a11, Samhd1, Sat1, Sbno2, Scpep1, Sdc1, Sdcbp, Sdf4, Selplg,
Serf2, Serinc1, Serinc3, Serpinb6a, Serpine1, Sh3bgrl, Sh3bgrl3, Sh3glb1, Shisa5, Skap2, Slamf7, Slamf8, Slc11a1, Slc15a3, Slc25a11, Slc25a3, Slc28a2, Slc2a1, Slc35f6, Slc3a2, Slc48a1, Slc66a3, Slfn2, Slfn5, Smpdl3a,
Snx1, Snx3, Snx5, Soat1, Socs3, Sod2, Sp100, Sphk1, Spi1, Spp1, Sqstm1, Srgn, Srsf5, Srxn1, Stat1, Sting1, Stx7, Taf10, Tagln2, Taldo1, Tap1, Tapbp, Tax1bp1, Tent5c, Tgfbi,
Tgif1, Tgm2, Themis2, Tkt, Tle5, Tlr13, Tmbim6, Tmed10, Tmed2, Tmem106a, Tmem140, Tmem50a, Tmsb10, Tmsb4x, Tnfrsf1a, Tnfrsf1b, Tomm20, Tonsl, Tpd52, Tpi1, Tpm3, Tpm4, Tpp1, Tpt1, Tpt1-ps3,
Trafd1, Trem2, Trim25, Trim30a, Trpv2, Tspan13, Tspo, Tuba1b, Tuba1c, Txnip, Txnrd1, Tyrobp, Ubb, Ubc, Ube2d3, Ube2l3, Ubl5, Ucp2, Ugt1a7c, Uqcr11, Vamp8, Vapa, Vav1, Vdac2, Vim,
Vipas39, Vmp1, Vps26a, Vwa5a, Wdr1, Wfdc17, Ybx1, Ywhae, Ywhah, Ywhaz, Zbp1, Zfand5, Zfp36, Zyx

Down-regulated or lower (679):
Arhgef12, Lars2, Lpp, Srebf2, Kif5b, Gmip, Mgat5, Sparc, Rnf10, Esyt1, Hint1, Atp6v1a, Ppp6r1, Timp3, Esyt2, Slc29a3, Impdh1, Kpnb1, Myh9, Tubb5, Arid3a, Dcaf7, Nomo1, Wsb2, Lmna,
Dennd5a, Tmem245, Rilpl2, Rapgef1, Atp13a2, Map4k4, Prrc2c, Htra1, Insig1, Plxnd1, Tmem131, Sptbn1, Wdfy3, Gm12715, Mertk, Vps13d, Git1, C3, Tmem132a, Klf13, Sidt2, Ubr5, Hnrnpab, Slc6a6, Cyth4,
Zmiz2, Supt6, Gata6, Dennd4b, CAAA01147332, Cald1, Larp4b, Hnrnpa2b1, Uggt1, Mlxip, Grb10, Tmem127, Stat6, Ptprs, Pi4ka, Unc93b1, Rpl28, Hspg2, Bcap31, Actn4, Ogt, Pdlim5, Cbl, Cgnl1, Ucp2,
mt-Nd4l, Ankrd17, Gpnmb, Prex1, Pdcd6ip, Ppp1r9b, Srcap, Fam219a, Ehbp1l1, Trip12, Rbms1, Knop1, Hvcn1, Cfh, Plec, Itgb5, Eif3b, Xylt1, Dnajc13, Nav1, Ogdh, Enpp2, Epas1, Fblim1, Hdlbp,
Gng12, Fads1, Cdc42bpb, Copa, Fam168b, Fam20c, Sorl1, Igfbp4, Cd300lb, Sbf2, Sec16a, RP24-560O24, Hnrnpf, Tpcn1, Rps17, Lrrn4, S100a1, Smarcc2, Anapc1, Slc27a1, Mpeg1, Bgn, Dot1l, Lrp1, Prrc2b,
Csf2ra, Mlec, Mafb, Rpl11, Heatr5a, Zswim8, Coro1c, Zc3h4, Dnajc5, Usp9x, Snrnp200, Itgam, Trp53inp2, Tns3, Tns1, Myadm, Zfp36l2, Arhgap1, Myo9b, Mmp14, Slco2b1, Gltp, Sbf1, Gaa, Ctsb,
Hsp90ab1, Fabp4, Vwf, Dusp3, Dtx4, Slc36a4, Sulf2, mt-Nd5, Slc35e1, Marcks, Txn1, Atp11a, Sun2, Colec12, Pik3r5, Mprip, Man2b1, Gnas, Mbnl1, Npepps, Ikbke, Ahnak2, Hnrnpul2, Tmcc1, Myo7a,
Rpl23, Nhsl3, Mical2, Golga4, Apoe, Gnai2, Gm28438, Slc38a10, Cerk, Sec61a1, Des, Nrros, Pianp, Slit3, Fnip2, Scd2, Cyp1b1, Cpeb4, Slc6a8, Akap13, Gprc5b, Vcl, Rasa3, Capn2, Acly,
Col1a1, Man2a2, Dnm2, Ptbp1, Daglb, Hcfc1, Sash1, mt-Co2, Foxo3, Rere, Tpt1, Arhgap25, Abca2, Txndc5, Mki67, Itpripl2, Brd4, Eif4b, Mpc1, Hipk3, Mxd4, Atp2a2, Anxa3, Uhmk1, Ptpre,
Pkd1, Rrbp1, Dnmt3a, Ranbp2, Cox4i1, Sh3pxd2b, Sel1l, Rpl15, Kmt2e, Hk3, Col6a2, Cd300a, Diaph1, Dock7, Rnpepl1, Tcn2, Zeb2, Mbp, Cyfip1, Inppl1, Bag6, Gm5641, Trf, Fn1, Ndst1,
Rpl27a, Ap2b1, Mamdc2, Smarca4, Snx27, Vsig4, Slc36a1, Arrb1, Col1a2, Mef2d, Pcyt1a, Loxl2, Herc2, Igfbp7, Lyst, Maf, Iqgap1, Basp1, Rpl13a, Herc1, Plekhm1, Ctnna1, Mink1, Syk, Pakap,
Ano6, Glg1, Ctsk, Gcn1, Saa3, Ankrd11, Fndc3b, Rai14, Fndc1, Pabpc1, Acaca, Pum2, Sfpq, Idh1, Rab5b, Npc1, Tfrc, mt-Cytb, Ddx3x, Ddi2, Hs6st1, AC149090, Plekhm3, Rps20, Ubr4,
Ncor1, Chd3, Ints1, Tet3, Papola, Nacc1, Nedd4, Acox3, Aplp2, Smg1, Wdr81, Kmt2d, Wdfy4, Myo5a, Arhgap31, Fbln2, Tmem176b, Vcp, Bex1, Gabarapl1, Glul, Vat1, Nisch, Sptan1, Myl6,
Atp1a3, Tln1, Fscn1, Ddb1, Ctsd, mt-Co1, Anpep, Larp1, Peds1, Acta2, BC005537, Niban2, App, Fgd4, Usf2, Taok1, Tubb4b, Rab3gap2, Hadha, Fam120a, Rtn4, Gas2l3, Arhgap30, Stat3, Aff1,
Rpl37, Kidins220, Maged1, Sdc3, Col4a1, Tuba1a, Gm28437, Zbtb7a, Lhfpl2, Ptafr, Timp2, Ttyh2, Piezo1, Trrap, Chp1, Nckap1l, Jup, Adgrd1, Rab8b, Ap3d1, Fabp5, Spag9, Cmip, Kif1b, Hipk1,
Atxn2l, Prkcb, Adgre5, Fbn1, Gm10132, Phldb2, Atp5mg, Ipo5, Itgav, Itgb1, Abcg1, Abca3, Mfge8, Atxn2, Igsf6, Ddx17, Arih1, Rplp1, Rps27a, Abcd1, Fbxo32, Tpm1, Sort1, Plxnb2, Ago2,
Ddhd1, Tecpr1, Cd22, Dapk1, Gapvd1, Trim44, Dennd4c, Myof, Csnk1a1, Myo18a, Mgll, Hnrnpu, Flnb, Cd63, Erdr1x, Arhgef1, Maz, Wnk1, Ltbp2, Man2a1, Tgfb1, Igf2r, Flnc, Map7d1, Clcn7,
Snd1, Hip1, Steap3, Actr2, Slc38a12, H6pd, Prrc2a, Wdr7, Itpkb, Ttyh3, Il1r1, Rpl23a, Dhcr7, Myo1e, Arfgef2, Hivep3, Cnot1, Arhgap19, Ptp4a2, Nfe2l1, Os9, Aldh2, Ldlr, Syngr1, Pi4k2a,
Col5a1, Pacs2, Slc37a2, Hectd1, C1s1, Ubap2l, Gbf1, Arid1a, Trappc10, Itgax, Wdr91, Hmgcs1, Zdhhc3, Bptf, Zmiz1, Galnt2, Sirpa, Adcy7, Tacc1, Nid1, Srrm2, Acp5, Ankrd52, Lpl, Lyz2,
Jak1, Tnfsf12, Dnase2a, Pdgfra, Gstm1, Gns, Rpl14-ps1, Prkcd, Ltbp3, Hpgds, Usp34, Tsc22d1, Vps13c, Rps21, Ncoa4, Dync1h1, Sec24b, Med15, Peak1, Chd4, Col5a2, GM15662, Ankrd12, Rab31, Atn1,
Caprin1, Il6st, Dlg3, Ccdc80, Myrf, Xdh, Calm2, Plxnc1, Prpf8, Tead1, Nin, Mef2a, Gas7, Ptpn1, Fasn, Dcn, Tgfbr2, Csf1, Trak1, Fam234a, Wasf2, Rps13, Ahnak, 6430548M08Rik, Qki,
Agap1, Acp2, Bhlhe41, Ccrl2, Eif4g3, Rab14, P4hb, Notch2, Osbpl8, 5031439G07Rik, Atp6v0a1, Hipk2, Huwe1, Lima1, Rab11fip5, Mrtfb, Arap1, Eif4g2, Mid1, Lrrc59, Dhrs3, Tpcn2, Med12, Nsd1, B4galt5,
Bltp2, Nbeal2, Col6a1, Slc12a6, Ube4b, Birc6, Zfp704, Lamc1, Galc, Cybb, Cpd, Kif1c, Hacd4, Nf2, Kctd12, Plekhm2, Znfx1, Slc8b1, Ptgis, Ncor2, Cryab, Rps18, Sorbs3, Actn1, Aebp1,
Calu, Nfya, Plxna1, Kmt2a, Pdxk, Pld3, Stra6l, Serpinh1, Ptprj, Ctnnb1, Tnrc18, Eif4g1, Rgl1, Soat1, Rps23, Cd93, Rnf149, Cds2, Rap2a, Stab1, Heg1, Cdh2, Dpysl3, Arf3, Ptpn23,
Wfs1, Tpra1, Atp6v0d2, Dag1, Eif3a, Pitpnc1, Ddx6, Rps6, Slk, Selenop, Map4, Abl2, Cenpb, Camta2, Cltc, Tnpo1, Tmem164, Eef2, Cebpb, Flrt2, Gm29216, Nopchap1, Lrrc8d, Baiap2, Ccny,
Abca1, Macf1, Trio, Ep300, Pcnx3, Slc43a2, Celf1, Dgkz, Ctdsp2, Flna, Rcc2, Cdh11, Vsir, Gna12, Myo1f, Ncoa3, Ppp1cc, Arl11, Slc44a2, Sgpl1, Laptm5, Rxra, Aff4, Eps8, Purb,
Reep3, Iqsec1, Tmem258, Tcirg1, Mroh1, Mfsd12, Sh2b3, Tnfaip2, Col3a1, Dock2, Spen, Cotl1, Itga6, Uba1, Ptgfrn, Wdr26, Polr2a, Lamp1, Acin1, Arhgef2, Fstl1, Leng8, Nrp2, Ywhag, Tsc2,
Man1c1, Son, Cic, Abhd2

Study: GSE49449
